Organism: Homo sapiens
Source: Enrichr library Old CMAP
Set type: genes differentially expressed after treatment with a drug or compound
Resource: http://www.broadinstitute.org/cmap/

Up-regulated or higher (100):
- HMBOX1 (homeobox containing 1)
- SERPINI2 (serpin family I member 2)
- DGCR11 (DiGeorge syndrome critical region gene 11)
- SYCP1 (synaptonemal complex protein 1)
- TRAC (T cell receptor alpha constant)
- UCP1 (uncoupling protein 1)
- MYL1 (myosin light chain 1)
- CEACAM5 (CEA cell adhesion molecule 5)
- HTT (huntingtin)
- STAT4 (signal transducer and activator of transcription 4)
- L3MBTL1 (L3MBTL histone methyl-lysine binding protein 1)
- CAMKMT (calmodulin-lysine N-methyltransferase)
- TCF4 (transcription factor 4)
- PLEK (pleckstrin)
- ESR2 (estrogen receptor 2)
- NOS1 (nitric oxide synthase 1)
- ITGA8 (integrin subunit alpha 8)
- CHN2 (chimerin 2)
- TSPAN12 (tetraspanin 12)
- KDM7A (lysine demethylase 7A)
- GYPB (glycophorin B (MNS blood group))
- HOXB7 (homeobox B7)
- TIPRL (TOR signaling pathway regulator)
- PTPRA (protein tyrosine phosphatase receptor type A)
- MAOA (monoamine oxidase A)
- SPON1 (spondin 1)
- KCNMB3 (potassium calcium-activated channel subfamily M regulatory beta subunit 3)
- KLF9 (KLF transcription factor 9)
- PFKFB4 (6-phosphofructo-2-kinase/fructose-2,6-biphosphatase 4)
- CORO2A (coronin 2A)
- DCSTAMP (dendrocyte expressed seven transmembrane protein)
- PVT1 (Pvt1 oncogene)
- TNS1 (tensin 1)
- LZTS1 (leucine zipper tumor suppressor 1)
- EPOR (erythropoietin receptor)
- RETREG1 (reticulophagy regulator 1)
- SBNO1 (strawberry notch homolog 1)
- CYP1A1 (cytochrome P450 family 1 subfamily A member 1)
- RASAL1 (RAS protein activator like 1)
- PTPRT (protein tyrosine phosphatase receptor type T)
- LAT2 (linker for activation of T cells family member 2)
- FGF1 (fibroblast growth factor 1)
- MMP19 (matrix metallopeptidase 19)
- CDH10 (cadherin 10)
- ZNRF4 (zinc and ring finger 4)
- MST1 (macrophage stimulating 1)
- SLC7A8 (solute carrier family 7 member 8)
- CHM (CHM Rab escort protein)
- MVB12B (multivesicular body subunit 12B)
- GSTCD (glutathione S-transferase C-terminal domain containing)
- GRIN1 (glutamate ionotropic receptor NMDA type subunit 1)
- KRT23 (keratin 23)
- PLBD1 (phospholipase B domain containing 1)
- RAB3A (RAB3A, member RAS oncogene family)
- LINC01558 (long intergenic non-protein coding RNA 1558)
- DRP2 (dystrophin related protein 2)
- F11 (coagulation factor XI)
- POMT1 (protein O-mannosyltransferase 1)
- KRT35 (keratin 35)
- SFTPC (surfactant protein C)
- GDPD5 (glycerophosphodiester phosphodiesterase domain containing 5)
- THBD (thrombomodulin)
- SH2B2 (SH2B adaptor protein 2)
- BTG3 (BTG anti-proliferation factor 3)
- GPR107 (G protein-coupled receptor 107)
- HTR1B (5-hydroxytryptamine receptor 1B)
- PHOX2B (paired like homeobox 2B)
- SLC13A3 (solute carrier family 13 member 3)
- DIO2 (iodothyronine deiodinase 2)
- NRG1 (neuregulin 1)
- BHMT (betaine--homocysteine S-methyltransferase)
- GALR3 (galanin receptor 3)
- MRM1 (mitochondrial rRNA methyltransferase 1)
- PLIN2 (perilipin 2)
- MACROH2A2 (macroH2A.2 histone)
- BCL11A (BCL11 transcription factor A)
- ARVCF (ARVCF delta catenin family member)
- KCNS1 (potassium voltage-gated channel modifier subfamily S member 1)
- KLK7 (kallikrein related peptidase 7)
- PLPPR4 (phospholipid phosphatase related 4)
- KLHL25 (kelch like family member 25)
- FAM30A (family with sequence similarity 30 member A)
- FBXW10B (F-box and WD repeat domain containing 10B)
- OR52A1 (olfactory receptor family 52 subfamily A member 1)
- PPP2R1B (protein phosphatase 2 scaffold subunit Abeta)
- GSAP (gamma-secretase activating protein)
- SEZ6L (seizure related 6 homolog like)
- S100A1 (S100 calcium binding protein A1)
- CEBPA (CCAAT enhancer binding protein alpha)
- RASGRP2 (RAS guanyl releasing protein 2)
- ITGA5 (integrin subunit alpha 5)
- MID2 (midline 2)
- KCNJ5 (potassium inwardly rectifying channel subfamily J member 5)
- HCG4B (HLA complex group 4B)
- KYNU (kynureninase)
- MIS12 (MIS12 kinetochore complex component)
- EGR1 (early growth response 1)
- ASAP3 (ArfGAP with SH3 domain, ankyrin repeat and PH domain 3)
- FOXA2 (forkhead box A2)
- CLDN1 (claudin 1)

Down-regulated or lower (100):
- TOE1 (target of EGR1, exonuclease)
- DAGLA (diacylglycerol lipase alpha)
- TRAPPC12 (trafficking protein particle complex subunit 12)
- HP1BP3 (heterochromatin protein 1 binding protein 3)
- TRIM8 (tripartite motif containing 8)
- TOM1L2 (target of myb1 like 2 membrane trafficking protein)
- PPP4C (protein phosphatase 4 catalytic subunit)
- KIR2DS1 (killer cell immunoglobulin like receptor, two Ig domains and short cytoplasmic tail 1)
- PFAS (phosphoribosylformylglycinamidine synthase)
- CHRNB2 (cholinergic receptor nicotinic beta 2 subunit)
- GLMN (glomulin)
- TCEA2 (transcription elongation factor A2)
- HELLS (helicase, lymphoid specific)
- BMPR1B (bone morphogenetic protein receptor type 1B)
- MYOZ1 (myozenin 1)
- NELL2 (neural EGFL like 2)
- DECR2 (2,4-dienoyl-CoA reductase 2)
- LYRM2 (LYR motif containing 2)
- HSD17B3 (hydroxysteroid 17-beta dehydrogenase 3)
- FAF1 (Fas associated factor 1)
- WDR19 (WD repeat domain 19)
- SNRNP35 (small nuclear ribonucleoprotein U11/U12 subunit 35)
- GSR (glutathione-disulfide reductase)
- CACNA2D2 (calcium voltage-gated channel auxiliary subunit alpha2delta 2)
- MYL3 (myosin light chain 3)
- TSSC4 (tumor suppressing subtransferable candidate 4)
- NADSYN1 (NAD synthetase 1)
- TOB1 (transducer of ERBB2, 1)
- ERN2 (endoplasmic reticulum to nucleus signaling 2)
- JAM2 (junctional adhesion molecule 2)
- RPE (ribulose-5-phosphate-3-epimerase)
- GPN3 (GPN-loop GTPase 3)
- WDR13 (WD repeat domain 13)
- ALKBH4 (alkB homolog 4, lysine demethylase)
- TOMM22 (translocase of outer mitochondrial membrane 22)
- TNS4 (tensin 4)
- LOC100127972
- HIRIP3 (HIRA interacting protein 3)
- PWP2 (PWP2 small subunit processome component)
- MFHAS1 (multifunctional ROCO family signaling regulator 1)
- TMEM187 (transmembrane protein 187)
- FZD8 (frizzled class receptor 8)
- BABAM1 (BRISC and BRCA1 A complex member 1)
- MED4 (mediator complex subunit 4)
- AVPR1B (arginine vasopressin receptor 1B)
- RHBDF1 (rhomboid 5 homolog 1)
- ZNF394 (zinc finger protein 394)
- MPV17 (mitochondrial inner membrane protein MPV17)
- IL4R (interleukin 4 receptor)
- LOC339047
- LEMD3 (LEM domain containing 3)
- CACNA2D1 (calcium voltage-gated channel auxiliary subunit alpha2delta 1)
- THNSL2 (threonine synthase like 2)
- DRC4 (dynein regulatory complex subunit 4)
- ZNF329 (zinc finger protein 329)
- CD79A (CD79a molecule)
- DYNC1LI1 (dynein cytoplasmic 1 light intermediate chain 1)
- CA5BP1 (carbonic anhydrase 5B pseudogene 1)
- POLD4 (DNA polymerase delta 4, accessory subunit)
- PYCR3 (pyrroline-5-carboxylate reductase 3)
- FKBPL (FKBP prolyl isomerase like)
- FASTKD3 (FASTK mitochondrial RNA regulator 3)
- TSEN2 (tRNA splicing endonuclease subunit 2)
- MYOC (myocilin)
- KLHL28 (kelch like family member 28)
- INCENP (inner centromere protein)
- TMEM127 (transmembrane protein 127)
- OLFML1 (olfactomedin like 1)
- PLCD1 (phospholipase C delta 1)
- NHERF2 (NHERF family PDZ scaffold protein 2)
- CCNP (cyclin P)
- EDC3 (enhancer of mRNA decapping 3)
- MTG1 (mitochondrial ribosome associated GTPase 1)
- LGR5 (leucine rich repeat containing G protein-coupled receptor 5)
- GDF3 (growth differentiation factor 3)
- PABPC3 (poly(A) binding protein cytoplasmic 3)
- MTHFS (methenyltetrahydrofolate synthetase)
- TWNK (twinkle mtDNA helicase)
- NPIPA1 (nuclear pore complex interacting protein family member A1)
- KLHL21 (kelch like family member 21)
- TINAGL1 (tubulointerstitial nephritis antigen like 1)
- POP1 (POP1 ribonuclease P/MRP subunit)
- IL36RN (interleukin 36 receptor antagonist)
- ERMP1 (endoplasmic reticulum metallopeptidase 1)
- FJX1 (four-jointed box kinase 1)
- TOLLIP (toll interacting protein)
- POU5F1B (POU class 5 homeobox 1B)
- PISD (phosphatidylserine decarboxylase)
- WDR91 (WD repeat domain 91)
- CDKL3 (cyclin dependent kinase like 3)
- ATAD2B (ATPase family AAA domain containing 2B)
- SLC17A4 (solute carrier family 17 member 4)
- ZNF134 (zinc finger protein 134)
- TFB2M (transcription factor B2, mitochondrial)
- NEDD8 (NEDD8 ubiquitin like modifier)
- SH3GL1 (SH3 domain containing GRB2 like 1, endophilin A2)
- BATF3 (basic leucine zipper ATF-like transcription factor 3)
- BTBD2 (BTB domain containing 2)
- PGM5 (phosphoglucomutase 5)
- ZNF696 (zinc finger protein 696)

Gene set: sodium phenylbutyrate-434
